Set: CRCGN012_HEPG2_24H:N13
Species: Homo sapiens
Database: Harmonizome dataset Carcinogenome Chemical Perturbation Carcinogenicity Signatures
Description: aroclor 1016 38.8 um perturbation at 24 h in HEPG2 (Carcinogenome)
Set type: small molecule perturbation
Association: gene-small molecule perturbation associations by differential expression of gene following small molecule perturbation
Measurement: gene expression by L1000 assay

Increased expression (19):
- ADGRE5 (adhesion G protein-coupled receptor E5)
- CEBPD (CCAAT enhancer binding protein delta)
- SUV39H1 (SUV39H1 histone lysine methyltransferase)
- INPP4B (inositol polyphosphate-4-phosphatase type II B)
- HERC6 (HECT and RLD domain containing E3 ubiquitin protein ligase family member 6)
- NOSIP (nitric oxide synthase interacting protein)
- GATA3 (GATA binding protein 3)
- TIAM1 (TIAM Rac1 associated GEF 1)
- MEST (mesoderm specific transcript)
- GPER1 (G protein-coupled estrogen receptor 1)
- GRWD1 (glutamate rich WD repeat containing 1)
- GNAI1 (G protein subunit alpha i1)
- ADGRG1 (adhesion G protein-coupled receptor G1)
- CARMIL1 (capping protein regulator and myosin 1 linker 1)
- ABHD4 (abhydrolase domain containing 4, N-acyl phospholipase B)
- DYRK3 (dual specificity tyrosine phosphorylation regulated kinase 3)
- CEP57 (centrosomal protein 57)
- ATAD2 (ATPase family AAA domain containing 2)
- PMM2 (phosphomannomutase 2)

Decreased expression (32):
- TRIB3 (tribbles pseudokinase 3)
- HMGCS1 (3-hydroxy-3-methylglutaryl-CoA synthase 1)
- CAB39 (calcium binding protein 39)
- DNAJA3 (DnaJ heat shock protein family (Hsp40) member A3)
- HSD17B11 (hydroxysteroid 17-beta dehydrogenase 11)
- NT5DC2 (5'-nucleotidase domain containing 2)
- LAP3 (leucine aminopeptidase 3)
- MRPS2 (mitochondrial ribosomal protein S2)
- TSEN2 (tRNA splicing endonuclease subunit 2)
- TARBP1 (tRNA guanosine 2 -O-methyltransferase TARBP1)
- ST6GALNAC2 (ST6 N-acetylgalactosaminide alpha-2,6-sialyltransferase 2)
- THAP11 (THAP domain containing 11)
- FAIM (Fas apoptotic inhibitory molecule)
- TSPAN4 (tetraspanin 4)
- IARS2 (isoleucyl-tRNA synthetase 2, mitochondrial)
- PKIG (cAMP-dependent protein kinase inhibitor gamma)
- CDC20 (cell division cycle 20)
- VAT1 (vesicle amine transport 1)
- MACF1 (microtubule actin crosslinking factor 1)
- CCNB1 (cyclin B1)
- TGM3 (transglutaminase 3)
- DNAJB6 (DnaJ heat shock protein family (Hsp40) member B6)
- SLC39A2 (solute carrier family 39 member 2)
- ERBB2 (erb-b2 receptor tyrosine kinase 2)
- LINC02762 (long independently transcribed non-coding RNA 2762)
- SLURP1 (secreted LY6/PLAUR domain containing 1)
- GDF15 (growth differentiation factor 15)
- RGS2 (regulator of G protein signaling 2)
- EDEM1 (ER degradation enhancing alpha-mannosidase like protein 1)
- S100A9 (S100 calcium binding protein A9)
- LBR (lamin B receptor)
- ABCC4 (ATP binding cassette subfamily C member 4 (PEL blood group))
